Organism: Mus musculus
Source: Enrichr library TF-LOF Expression from GEO
Set type: genes differentially expressed after knockdown, knockout, mutation or overexpression of the named gene
Resource: http://www.ncbi.nlm.nih.gov/geo/

Up-regulated or higher (118):
- Abcg5 (ATP binding cassette subfamily G member 5)
- Adh4 (alcohol dehydrogenase 4 (class II), pi polypeptide)
- Akr1b8 (aldo-keto reductase family 1, member B8)
- Angptl4 (angiopoietin-like 4)
- Arnt2 (aryl hydrocarbon receptor nuclear translocator 2)
- As3mt (arsenite methyltransferase)
- Bace2 (beta-site APP-cleaving enzyme 2)
- Bin1 (bridging integrator 1)
- Btc (betacellulin, epidermal growth factor family member)
- Ca2 (carbonic anhydrase 2)
- Capn5 (calpain 5)
- Cd164 (CD164 antigen)
- Cdh17 (cadherin 17)
- Cfi (complement component factor i)
- Cndp2 (CNDP dipeptidase 2)
- Cops2 (COP9 signalosome subunit 2)
- Gip (gastric inhibitory polypeptide)
- Ctns (cystinosis, nephropathic)
- Ctsc (cathepsin C)
- Ctse (cathepsin E)
- Cyp51 (cytochrome P450, family 51)
- Degs1 (delta 4-desaturase, sphingolipid 1)
- Derl1 (Der1-like domain family, member 1)
- Dnase1 (deoxyribonuclease I)
- Dync1h1 (dynein cytoplasmic 1 heavy chain 1)
- Dynlt3 (dynein light chain Tctex-type 3)
- Edn2 (endothelin 2)
- Enpep (glutamyl aminopeptidase)
- Enpp1 (ectonucleotide pyrophosphatase/phosphodiesterase 1)
- Epcam (epithelial cell adhesion molecule)
- F10 (coagulation factor X)
- Faah (fatty acid amide hydrolase)
- Fam114a1 (family with sequence similarity 114, member A1)
- Fut2 (fucosyltransferase 2)
- Fxyd3 (FXYD domain-containing ion transport regulator 3)
- Gadd45b (growth arrest and DNA-damage-inducible 45 beta)
- Galnt1 (polypeptide N-acetylgalactosaminyltransferase 1)
- Gas6 (growth arrest specific 6)
- Gjb1 (gap junction protein, beta 1)
- Gml2 (glycosylphosphatidylinositol anchored molecule like 2)
- Gpx1 (glutathione peroxidase 1)
- Grtp1 (GH regulated TBC protein 1)
- Gsta4 (glutathione S-transferase, alpha 4)
- Hadh (hydroxyacyl-Coenzyme A dehydrogenase)
- Hexa (hexosaminidase A)
- Hgfac (hepatocyte growth factor activator)
- Cpd (carboxypeptidase D)
- Hpn (hepsin)
- Hsd11b2 (hydroxysteroid 11-beta dehydrogenase 2)
- Igdcc4 (immunoglobulin superfamily, DCC subclass, member 4)
- Insm1 (insulinoma-associated 1)
- Kcnj15 (potassium inwardly-rectifying channel, subfamily J, member 15)
- Krt23 (keratin 23)
- Lamb3 (laminin, beta 3)
- Lamtor2 (late endosomal/lysosomal adaptor, MAPK and MTOR activator 2)
- Lgmn (legumain)
- Lta4h (leukotriene A4 hydrolase)
- Ltk (leukocyte tyrosine kinase)
- Ly6d (lymphocyte antigen 6 family member D)
- Lztr1 (leucine-zipper-like transcriptional regulator, 1)
- Mcoln2 (mucolipin 2)
- Mea1 (male enhanced antigen 1)
- Mefv (Mediterranean fever)
- Mmd (monocyte to macrophage differentiation-associated)
- Mrc1 (mannose receptor, C type 1)
- Mtch2 (mitochondrial carrier 2)
- Myl7 (myosin, light polypeptide 7, regulatory)
- Naga (N-acetyl galactosaminidase, alpha)
- Ndrg1 (N-myc downstream regulated gene 1)
- Nek7 (NIMA (never in mitosis gene a)-related expressed kinase 7)
- Nr0b2 (nuclear receptor subfamily 0, group B, member 2)
- Nsmaf (neutral sphingomyelinase (N-SMase) activation associated factor)
- Nt5c3 (5'-nucleotidase, cytosolic III)
- Oat (ornithine aminotransferase)
- Panx1 (pannexin 1)
- Papss1 (3'-phosphoadenosine 5'-phosphosulfate synthase 1)
- Pepd (peptidase D)
- Plcb3 (phospholipase C, beta 3)
- Plcd1 (phospholipase C, delta 1)
- Pld3 (phospholipase D family member 3)
- Pomp (proteasome maturation protein)
- Pparg (peroxisome proliferator activated receptor gamma)
- Ppp2r5d (protein phosphatase 2, regulatory subunit B', delta)
- Prss30 (serine protease 30)
- Ptgr1 (prostaglandin reductase 1)
- Pmp22 (peripheral myelin protein 22)
- Rbms1 (RNA binding motif, single stranded interacting protein 1)
- Rbp1 (retinol binding protein 1, cellular)
- Rdh7 (retinol dehydrogenase 7)
- Reg3a (regenerating islet-derived 3 alpha)
- Rela (Rela proto-oncogene, NFKB subunit)
- Rfng (RFNG O-fucosylpeptide 3-beta-N-acetylglucosaminyltransferase)
- Rgl2 (ral guanine nucleotide dissociation stimulator-like 2)
- Rhob (ras homolog family member B)
- Rnase4 (ribonuclease, RNase A family 4)
- Snurf (SNRPN upstream reading frame)
- Rwdd2b (RWD domain containing 2B)
- Sema3b (sema domain, immunoglobulin domain (Ig), short basic domain, secreted, (semaphorin) 3B)
- Sema3c (sema domain, immunoglobulin domain (Ig), short basic domain, secreted, (semaphorin) 3C)
- Slc12a7 (solute carrier family 12, member 7)
- Slc6a9 (solute carrier family 6 (neurotransmitter transporter, glycine), member 9)
- Slco1a4 (solute carrier organic anion transporter family, member 1a4)
- Snrpn (small nuclear ribonucleoprotein N)
- Sphk2 (sphingosine kinase 2)
- Sqle (squalene epoxidase)
- Stard10 (StAR related lipid transfer domain containing 10)
- Stard5 (StAR related lipid transfer domain containing 5)
- Tk2 (thymidine kinase 2, mitochondrial)
- Tle3 (transducin-like enhancer of split 3)
- Tmigd1 (transmembrane and immunoglobulin domain containing 1)
- Tnk2 (tyrosine kinase, non-receptor, 2)
- Tst (thiosulfate sulfurtransferase, mitochondrial)
- Usp18 (ubiquitin specific peptidase 18)
- Vdr (vitamin D (1,25-dihydroxyvitamin D3) receptor)
- Vil1 (villin 1)
- Vsig2 (V-set and immunoglobulin domain containing 2)
- Wsb1 (WD repeat and SOCS box-containing 1)
- Yaf2 (YY1 associated factor 2)

Gene set: cdx2 21402776 jejunum epithelium lof mouse gpl11044 gse24633
Study: GSE24633
